SUCNR1 knockdown 96h HCC515
Homo sapiens, Enrichr library L1000 Kinase and GPCR Perturbations

Set type: genes differentially expressed after knockdown, knockout, mutation or overexpression of the named gene
Resource: https://clue.io/

Up-regulated or higher (300):
ABL1, ACACA, ACAD10, ACHE, ACOX3, ACSBG1, ACTB, ADGRB1, ADRB1, AGAP2, AKT2, ALDH6A1, ANAPC2, ANKMY2, ANKS1B, AP2S1, APC2, ARHGAP26, ARID1A, ARL3, ART1, ASIC3, ATF4, ATP11A, ATP6V1D,
ATXN7L1, B3GAT1, BCAT2, BICRA, BIRC5, BLCAP, BNIP1, C2orf42, CADM4, CALD1, CAPN1, CAPZB, CARS1, CBLB, CBY1, CCNO, CD101, CDC7, CDK2AP2, CHRD, CIITA, CITED1, CLBA1, COMMD10, COPB2,
COPS2, COPS3, CSH2, CSN1S1, CSRP2, CTBP2, CYB5R3, CYLD, CYP19A1, DESI1, DGCR11, DNAH17, DNM1, DOCK5, DUSP14, DUSP26, E2F6, EIF1, ENSA, EPB41L5, ETV3, EXT2, F8, FAAH, FAM193A,
FBXL5, FGF18, FHIT, FIS1, FN3K, FSHB, GABARAPL1, GABRB2, GAMT, GAST, GDPD5, GID4, GIPR, GLP2R, GNA11, GNAZ, GNB5, GORASP2, GOT2, GPC1, GPR173, GPRIN2, GRIA3, GRTP1, H2AX,
HABP4, HDAC6, HEATR6, HERC6, HGC6.3, HINT1, HLA-DMA, HPF1, HPS4, HPS6, HRAS, HRH2, HSPB1, IBTK, IDI2-AS1, IK, IKBKE, IL12RB1, IL21, INPPL1, INSIG1, IPPK, KANK3, KCNK15, KIAA0087,
KLF17P1, KRT34, LAMC3, LAMP1, LAT2, LBX1, LIMS2, LIPA, LIPC, LMNB2, LOC220077, LPO, LRRC23, LRRC42, MAEA, MAGEA8, MAMLD1, MAP3K6, MAPK9, MARCHF5, MARK4, MB, MBOAT7, MBP, MC3R,
MEX3D, MGAT4A, MIA2, MLL4, MOS, MRPL40, MYH2, MYO10, MYOT, MYT1, NAA10, NDST1, NFKBIE, NIPSNAP1, NKX2-5, NME5, NOTCH1, NPPB, NR2F6, NXN, OR7E19P, P3H1, PACSIN3, PCDHGA3, PCSK6,
PI4KB, PIAS2, PIERCE1, PIK3CG, PIP5K1C, PITPNA, PKD1, PKD1P1, PLA2G10, PLPPR1, PLPPR2, POLL, POLR2J, POMC, POT1, PPID, PPP2R1A, PRKAB2, PRKN, PRPF18, PRPS1, PRRC2A, PRSS23, PRUNE1, PSEN1,
PSME2, PTEN, PTENP1, PTH2R, PTOV1, PTPRS, RAB8B, RALGPS1, RANBP17, RAPSN, RBCK1, RBM42, RFC1, RGS10, RGS11, RGS14, RGS6, RHOA, RPL21, RPL23A, RPL30, RPS19, RPS21, RPS4X, RUBCN,
RUSF1, SARDH, SATB1, SCARB1, SERGEF, SETDB1, SGCB, SH2D1A, SKP1, SLC10A3, SLC25A11, SLC25A17, SMG5, SPIDR, SPRYD7, SRGAP3, SRPK3, SRR, ST8SIA4, ST8SIA5, STK25, STRADA, STXBP2, SUMO2, TAF4,
TBC1D10B, TBC1D2, TBCA, TBL1X, TCL6, TEC, TGFB3, TK1, TLE5, TMED10, TNFAIP1, TNFRSF9, TNNI1, TNRC6B, TNXB, TPM2, TRGV5, TRIM16, TTC9, TUBBP5, TUFT1, TUG1, TWF1, UBAP2L, UBN1,
UFSP2, UQCRC2, USP46, UXT, VAV1, VPS39, WASF2, WDR25, XCR1, XKR8, XPNPEP3, YIPF6, ZDHHC6, ZKSCAN1, ZMIZ2, ZMYM3, ZNF140, ZNF205-AS1, ZNF221, ZNF286A, ZNF44, ZNF629, ZNF862, ZSCAN16, ZSCAN2

Down-regulated or lower (300):
CHP2, PPIEL, ARCN1, MECP2, SCRG1, SBF1, IL11, PKIA, IMPA1, TBC1D2B, AURKC, C1orf216, TTTY2, GML, LINC00260, FOLR3, HNF4G, NHP2, CDO1, MTOR, THEMIS2, SLC6A4, PAK5, SAP30, GPR39,
AP1S2, TMEFF1, FLJ20712, AOC2, PRMT7, GUCY2C, GABPB1, ADI1, GPN2, TEX13B, DICER1, EPYC, PLA2G2E, PWP1, H4C5, TMCO1, ZNF365, MYBBP1A, DOLPP1, GABRG3, PRKRA, JAK3, BTF3, PKN2, CD3G,
EIF5A2, WNK1, MCFD2, LINC00574, CD93, CAPN2, ATF2, TGFB1I1, MT4, CCDC68, KCNC3, CUL4B, ABCD4, H4C2, EIF4G2, ZNF276, PSMD2, SF3B3, PRRC2C, SREK1, SORBS2, FGF1, WNT1, NUDT9, INPP5B,
SSRP1, COL11A2, SLC35G2, H3C8, POM121L9P, EFCAB6, RNF113A, COL17A1, AGXT, NRP2, GOLT1B, DNASE1L1, WIPF1, TMEM212, CASP5, ZNF324, SF3B2, TPH1, OR10C1, PPP2CB, MYG1, FHOD1, TEDC2, BATF, DNMT3A,
ITFG2, SLC66A3, LOC730227, FOS, RECQL, KIAA1661, CEND1, PLAT, LINC00474, SCAP, PRKCG, SLC1A1, CCR1, FGF13, ADGRL4, MAPK13, PLLP, ITGA10, KIR2DL1, TBR1, TNFRSF8, MIA3, SMAD4, ATF5, ABI2,
CYP2B6, LINC00837, ZFHX3, MEAK7, AMPD2, NMNAT2, EXOSC10, PIK3R4, LOC647070, RAB38, MOK, ABHD18, MAPK4, FGFR1, GOLM1, RPS13, GHITM, LY6G6E, STARD13, GCK, CD63, GPATCH4, ILKAP, MTHFD1, TAOK3,
SH3BP1, LOC100507009, GPR12, NBPF10, AMPD3, LLPH, CA12, GDNF, PHLDA1, CASR, PAXBP1, RAPGEFL1, PIM2, NOS2, VIL1, LOC100127886, TAF4B, SLC5A4, YIPF1, ASTN1, C3orf36, AAMP, NEUROD4, TEX264, MRPS34,
BTG3, SPTLC3, NFATC2IP, TFDP3, MUM1, H3-4, CRYGC, SYNJ1, ADGRV1, C5AR2, SHOX, SMPD3, STX1A, GZMA, OR12D2, LY9, SLC7A7, NDFIP1, RPLP1, PDPR, PRELID3A, ESF1, BEGAIN, PAGR1, SSUH2,
FOXN2, IDS, ASAP2, SNX29, ANKMY1, ROBO3, B4GALT6, DLX6, IDUA, RRM2, TM2D1, UBIAD1, SMUG1, FZD8, RRAD, MC1R, MTNR1B, RECQL4, NACC2, KCNG1, CMKLR2, GPR45, NUFIP1, NEU2, SDC1,
NPHP1, LRRC8E, LOC100130741, NCDN, SCN9A, FRK, SEMA4G, SLC16A10, KRT75, SOAT2, PAFAH2, HBEGF, PDGFRA, ASCL2, DHODH, NXPE4, OTUD7B, NBR2, CSPP1, FNBP4, GCDH, OR3A3, MRPS18B, LYZL6, ZMIZ1,
PLEKHA8P1, PTCD2, CRYGA, NDST2, INPP1, EIF3M, TNFSF8, TUBA1A, RSU1, MASP2, GJA8, SLC26A3, MED9, CD44, WASHC4, KIR3DX1, CRYZ, ANXA2, RPGRIP1, ASCL3, CCNP, NOL7, POLDIP2, SLC15A1, SLC17A1,
HIVEP1, ZNF562, STEAP1B, WDR77, MYCNOS, TPTE, NFRKB, SH3BGRL3, PGS1, LNPEP, MLLT10, RGP1, CDK5R2, CARD10, SLC25A16, C22orf31, NOX1, FRY, MGAT5, NDUFAF4, RESF1, ZFR2, DCAF1, RTN1, TRAIP
